# ELTD1 knockdown 96h A375

Organism: Homo sapiens
Source: Enrichr library L1000 Kinase and GPCR Perturbations
Set type: genes differentially expressed after knockdown, knockout, mutation or overexpression of the named gene
Resource: https://clue.io/

Up-regulated or higher (300):
NEK9, MKNK1, VHL, NRG1, IFT22, RREB1, GPR3, CHD4, MGC13053, ERCC4, TEX41, APOBR, SCNN1D, MAGIX, GLE1, COBL, PAPPA2, KCNC1, TBX5, GABRA4, GABRB1, ZNF701, GRIA4, COL8A1, TEX12,
RUNX2, GP5, ZSCAN2, CCT8, PARVA, B4GALT6, TAS2R14, LYRM9, EXOSC5, DUX4L8, PACS1, LRRC41, CAMK2A, PURG, PHIP, ADGRV1, G6PC2, ERC1, DIAPH3, NGRN, GLYR1, SLC28A2, ZNF549, MAGOH2P, MYO3A,
AVPR2, SPIN2A, TMEM94, NOX3, ADGRE3, PMM2, MLNR, DAGLA, DRD2, AVPR1A, MTCL2, ATXN3L, OR2W1, POLG2, ATXN3, ACVR1B, RHO, GRIK3, DSCR4, ADGB, ZNF43, PDE4A, ATXN8OS, EDDM3A, SLC14A2,
RPL7, DSPP, FLJ11292, LINC00474, OR2B2, CYSLTR1, LINC01558, ZNF682, EPM2A, STXBP5L, ACVRL1, SUGP2, POLR2J4, BLTP1, PRO2964, A4GALT, PCDH11X, QTMAN, FIP1L1, TBX1, PSORS1C1, ILRUN, KIR2DS3, DNAJC28, SLC25A30,
DOK3, CILK1, LOC100093698, KIAA1661, ADAM5, RING1, FETUB, GPR32, AAMP, MAGEB1, ZKSCAN8, ARL14, SLC27A6, KCNK15, PLA2R1, LOC729164, ATP2B2, PPP2R3B, RAB40A, H4C4, CRTAC1, ESM1, SCN3B, INSRR, SMIM2,
DGKG, ADH6, GRM3, DNAJC4, CADM3, ATRNL1, APOL5, XCR1, OR2J2, PDPR, FCGR2B, ZNF154, CSHL1, GRID2, MAML3, PCDHB8, SPATA1, LOC100507164, H2BC21, ALDOAP2, UEVLD, PDE12, POU3F4, A4GNT, POLR1G,
ADRA2B, SPAG11A, CFAP68, TAS2R8, PRDM5, NR5A1, EDA, MIA2, GABRG3, PSG11, SEMA3D, FNDC11, STAU1, ZNF157, CHD2, IQCH, ENTPD3, GFM1, TAS2R16, ZNF81, HECW1, ADCY10, MTMR10, PCDHA6, PEX5L,
LPA, IMPG1, ZNF355P, IL4R, IL36R, TEX13B, HTR4, NOVA2, HES1, RAB6B, C11orf58, OR2B6, NR6A1, MAP3K20, ANKRD53, TRMT5, TRPC3, RGR, OR2J3, ADCY9, THPO, FMR1, INE1, NPHP1, ACSL4,
BCL2L11, JAKMIP2, LOC51145, HTR7, ZSCAN9, OR2H1, ACKR4, HIF1A, DGCR6L, ARF1, IGF2-AS, DNAH3, ZNF221, DIAPH2-AS1, DLGAP2, SARDH, SIPA1L1, NR5A2, SMAD5-AS1, KCNA1, H3C12, LOC100130354, GHRH, C5AR2, TMSB4Y,
LINC00588, ACTMAP, NAG18, MICOS10P1, FCGR1A, FAM224A, METTL2B, MBD1, CSH1, NR1I3, ZIC4, THAP9, HNRNPA3P1, SPTBN5, EPOR, TAF13, PTGDR2, PTPRB, ZNF391, AFF2, DELEC1, CNGB3, DCTN1, TRPM6, LINC00652,
FLAD1, UBXN2B, DMRT1, TRIM10, OR2C1, NEUROG3, RAD23A, GPR173, ZMYND11, BPESC1, PDE5A, FUT5, HCG4B, TSHZ2, PGGT1B, OR7A10, GTPBP10, SCN11A, PLVAP, GRIP1, BTBD8, LCOR, CYP11B1, NSUN7, ICOSLG,
SLC2A6, PPBPP2, CD93, H4C1, GOLGA8G, VENTXP1, CSH2, TRIM48, LMAN2, GARNL3, CEP135, CDKL1, GNB3, GHRHR, ZNF407, ANGPT2, FAM13C, OTUD7B, ZNF816, MIR600HG, KIF25, RNF185, WRNIP1, HRH4, ASCL3

Down-regulated or lower (300):
AARSD1, ABCB8, ABCB9, AFTPH, AHCTF1, AHSA1, AMACR, AMBRA1, AMDHD2, ANKRD2, AP1G2, APOBEC2, APOL2, ARCN1, ARIH2, ARL8B, ARMC6, ARPC1B, ARPC5L, ATF7IP, ATOSB, ATP12A, ATP5PO, ATXN2L, AURKB,
AURKC, BAMBI, BIN3-IT1, BIRC5, BMP8B, BMS1, BRD7, BRMS1, CALML4, CCDC57, CCNF, CCNJ, CD46, CDKN1C, CEBPZ, CENPS, CEP85, CERS2, CHAD, CHEK2, CHRD, CIAO3, CLASP2, CLN6, CLTB,
CNIH3, CNOT1, COPB2, COQ6, COQ8A, CRLF3, CRY2, CRYGC, CRYGD, CTNNAL1, CYB561D2, DAG1, DAPK3, DCP1A, DDB1, DESI2, DFFA, DGUOK, DNAJB12, DNM1, DOCK1, DOLPP1, DPAGT1, DPH2, DRD4,
DTX2, DXO, EFHD2, EGLN1, ELOA, ELOVL1, EMD, ENTPD2, EPS8, ERCC3, ERG28, EXOG, EXOSC2, EXOSC7, EXT1, EXT2, EYA3, F10, FABP2, FASN, FASTKD3, FBXW2, FZR1, GALNT1, GATD3,
GFUS, GPBP1L1, GSTT1, GTF3C1, GZMM, HAUS4, HCP5, HERC6, HGC6.3, HHIPL2, HTRA2, IFT122, IGH, IGHV5-78, INPPL1, INTS13, INTS5, ITGA10, JMJD6, KCNC2, KHDRBS1, KIF13B, KIR2DS1, KMT2A, KPNA1,
KPNA3, LARS2, LEPROTL1, LFNG, LMO7, LPCAT3, LRP10, LRP5L, LRRC42, LUC7L2, MALT1, MAP3K14, MBNL1, MCM7, MED15, MED23, MED6, MED8, MGST2, MIF, MIOS, MOS, MRPS33, MTMR4, MTNR1B,
NAA35, NCKIPSD, NDUFAF3, NDUFB5, NDUFS1, NME1, NME6, NOL8, NUP98, OAZ1, OLFML3, P3H4, PAK4, PAM, PANK4, PARVB, PCYT2, PDHA1, PF4V1, PGAP6, PGK2, PHF2, PHLDB1, PIGQ, PLA2G4A,
PLEKHA1, PLEKHM1, PLIN2, PMPCB, PNLIP, PPP2R5A, PRKN, PRL, PRPSAP1, PSMB10, PSMB5, PSMB8, PSRC1, PTAFR, PTCD3, PTPN3, PTPRS, PURA, PUS1, QDPR, RAB3A, RAB3D, RBM6, REST, RFX7,
RHBDD3, RHEB, RHPN1-AS1, RMND5A, RMND5B, RNF126P1, RNF40, RNPEPL1, ROPN1B, RPL23, RPL37, RPN1, RPP38, RPRD2, RPS28, RPS6, RRP8, RTN4, S100PBP, SAP30, SBNO1, SCCPDH, SCFD1, SDAD1, SDHAF1,
SEC61A1, SF3B3, SFT2D2, SGPP1, SH3BGRL3, SH3BP1, SIRAL2, SLC13A2, SLC15A3, SLC19A2, SLC22A11, SLC22A3, SLC35A5, SLC37A4, SLC38A2, SLC49A3, SLC52A2, SLCO1B3, SMAGP, SMARCC1, SMG5, SMURF1, SND1-IT1, SNX6, SPEF1,
SPHK2, SPTAN1, SPTBN2, SPTBN4, SQSTM1, SREBF2, SRRM1, SSNA1, STX18, SUCLG1, TAPBPL, TARBP1, TARBP2, TBC1D10B, TBL1X, TCERG1, TEX11, TIAL1, TIMM17A, TM2D1, TMEM134, TMEM185B, TMEM186, TMEM87A, TMF1,
TPI1, TRAF2, TRBC2, TRDMT1, TRPM8, TSKS, TTC27, TUBA1C, TUBB, TUFM, TWF2, TYW1, UCHL3, UMPS, UXS1, VCPKMT, VIM, YBX3, YEATS2, YIPF1, YJU2, ZDHHC24, ZNF212, ZNF280A, ZSCAN5A
